Organism: Homo sapiens
Source: Harmonizome dataset Carcinogenome Chemical Perturbation Carcinogenicity Signatures
Set type: small molecule perturbation
Association: gene-small molecule perturbation associations by differential expression of gene following small molecule perturbation
Measurement: gene expression by L1000 assay

Increased expression (1000):
STX1A, IL4R, FHL2, TRIB3, TIPARP, INPP1, ZFP36, FOSL1, ARHGEF2, GRB10, IER3, TRIM13, CTSL, GTPBP2, ATP11B, SERPINE1, TRIB1, H2BC21, CDPF1, RMC1, DUSP5, CARS1, ATF3, SPSB1, IFRD1,
GPKOW, NANOS3, PPP1R15A, SH2B3, CSRNP2, NFIL3, MAP7, TXNRD1, EXOC1, MTHFD2, TOMM34, LIF, EREG, SERPINB2, GFPT1, CRISP2, CLK3, WDR13, NUP58, LHFPL2, THBD, ACVR1, PPARG, SMAD3, UPP1,
AGPAT4, PTK6, AARS1, DRAP1, MXD1, UPK1A, PDE2A, LIN37, ANO10, RASL10A, IL36R, C5AR1, CASC3, HECTD3, ITGA5, ZYX, IL20RA, MMRN1, SH3GLB1, MAFG, CSGALNACT2, LOC102724428, PRKCD, VPS37B, PPOX,
TIE1, PYGB, SQSTM1, CDCP1, PDCD6IP, H1-2, MAP7D1, PADI4, B3GALT5, EIF3D, PRSS3, CLIP4, PARP6, ABL2, MBD1, CAMTA2, GDI1, EGR1, PIK3CA, VPS16, LOC128125814, PLK3, MFSD6, EHF, DAPP1,
CMKLR2, ZC3H12A, OSGIN2, TRIP4, MBTD1, PLA2G2F, TUFT1, MAPK12, MAPK13, PTPRN, IL15RA, RNF19B, ULK1, HBEGF, LARP6, RRAGC, EPHA2, GARS1, ARAP3, PSORS1C1, STYK1, ALOX12, MMP27, GBP2, PNLIP,
CLDN8, SARS1, VPS37C, RASSF2, DDIT4, SCPEP1, TERF2IP, ZNF750, ANO2, NPC1, MMRN2, PDE6B, SCG5, NOS1AP, SMURF1, PLAUR, KDM6B, KCMF1, USP3, KCNE1, YARS1, NRDE2, OLAH, MAP3K5, DYNLT1,
PHC2, RHBDF1, CDC42BPB, SQOR, BAALC, CNGA1, IL10, ZFYVE26, JOSD1, PDE12, ARHGAP12, BTG3, FCAR, CDH9, KDM3A, RPS6KA6, LCOR, HSPBAP1, POLD4, ITGB6, PARP8, GCM2, VAT1, TOLLIP, VAC14,
TMEM184B, RIOK3, SNX16, THRB, LYPD3, TGFB1I1, CLCA4, CHIC2, PRKN, DDRGK1, TIMP2, PCDHGA5, ARC, HOPX, SERPINB8, MOSPD1, STX12, CSNK1E, LAMB3, ZNF674, TSPAN2, SPATA17, RIPK2, CRISP3, KRTAP5-3,
NOTCH2NLB, PROCR, IL11, PSMD2, INHBA, H2BC17, BTG4, PDGFA, MAP1LC3B, SHC2, IL24, UPK2, NCF2, CALML5, WDR47, AK5, ZNF80, RUNDC3A, GNRH1, SCGB1D2, TPH1, RGCC, SCARF1, SH3TC2, CD63,
EPHB6, RPS6KA2, FOLR3, CYTH2, SIGLEC5, PLXNB3, TTC4, PTX3, RUSC2, REXO2, KLHL21, KRTAP9-9, ANGPTL2, ABHD5, ITPKC, ARHGEF28, KLK8, HOXB8, RNF24, CYTH1, H2BC11, ATP6V1E1, EGFR, EMILIN2, SYT13,
BTC, H3-4, TCP11, KCNK13, STAM2, IER5, GLRA3, RBCK1, HCN4, ENTPD3, NPVF, SPRR3, YIPF4, CASS4, KLHL4, MFN1, MAST4, TACR3, STXBP3, GBE1, FEZF2, POU1F1, MYCT1, RAB11FIP5, TMC7,
PLA2G4C, CYLC2, COQ10B, B4GALT5, SP100, BRSK2, SLC22A17, DUOX2, DOP1B, IL12B, IL37, PLA2R1, RNF39, EHD4, OR7A10, TSBP1, TSC22D1, SLC35G2, PRTN3, TMEM127, KRT86, FPR2, PPP2R2D, CSN1S1, UGT2A1,
TUBA4A, SLC49A3, ZNF254, PWP2, SERPINB4, PPP1R13L, ADAM29, NFKBIE, SAGE1, ESM1, MSH4, OR1A2, DCX, KLF6, TAF7L, DUSP8, TAS2R7, B3GNT3, CPA1, TMEM140, ELOA2, MTMR3, PELI1, UGT1A8, KRTAP1-3,
KLK5, SMIM5, KLRC4, MKLN1, PER1, TIGD6, TUT7, IAPP, PDE6H, ADGB, PLSCR2, ZNF440, USP29, ALOXE3, BCAR3, INSL5, ASNS, HSD3B2, LRRC2, UGT1A10, PHLDA2, FOXE3, AOC2, INSM1, ISG20,
LHCGR, INS, SKIC2, PDE6C, A4GNT, GTF2B, RGS16, TSC22D2, SLC25A31, UROD, PLAAT2, FUT1, FAM135A, IFNA5, CKMT2, SYNGAP1, RFX3, TNFSF9, OR2J3, RAVER2, ATF4, CACNB3, PTPRT, ARL14, TNFAIP8L2-SCNM1,
SPICE1, GCC2, EFHC2, AANAT, JCAD, ATXN3L, GRIK4, RBPJ, AGBL3, H2AC6, PLA2G1B, KLHL18, MEAK7, S100A6, ABLIM3, CLEC5A, APOD, H4C7, ZNF780B, STRN4, ADGRL4, FAH, DNAJC17, TUBAL3, PFKP,
STK17B, BMX, ARHGAP25, MORC1, HTATIP2, EXOC6B, CUZD1, TIMP1, DNAJB2, CD55, MYT1, IMPG1, UBR4, CD200R1, TAS2R8, ARFGEF1, LRIG2, IRF6, MBOAT2, ZNF257, ALAS1, CAPN11, OPN1SW, NPFFR1, OR2W1,
FOXI1, ADAM9, TEX12, SPATA1, ADAM21, POU2F3, PTPRF, CDC34, ZNF133, ZBTB7C, OR1E1, EFCC1, PRAMEF12, C5AR2, AICDA, KATNBL1, ACOT9, FAM13C, CACNA1C, NABP1, CNTNAP3B, OR2B2, TGM3, CD9, AQP3,
ATP6V1H, QSOX1, YEATS2, CRYBG2, GNAT3, KIF17, SYNPO2, PFKFB3, PAQR5, BRWD1, RAD21L1, CELA2A, PAPOLB, CHAC1, GFOD2, EIF5A2, PRSS16, CRYBA4, EGR3, PTHLH, HTR2A, POU6F2, ZNF23, ZNF682, PITPNM3,
RXFP3, AIPL1, ZNF112, CLDN7, KLK6, ADAM18, RPL10L, CYP2F1, JUN, SPO11, FSHR, STX4, TTC22, LRP10, ARHGEF7, OR10H3, NR4A1, IGFBP3, GHSR, GUCY2F, PRSS58, ATG2B, IL2, TSC2, PARP11,
PRDM9, NT5E, ARMCX1, F2RL1, PTPN12, CALCR, KIAA0408, MLNR, MYF5, PODXL, CCR3, SEZ6L, EPS8L1, FOS, IL4, ADAMTS20, OLIG2, PIK3R5, GCC1, SLC7A4, GPN2, PCNX1, H2BC5, NDEL1, ZNF471,
SPANXB1, RTCA, NPTX2, PPP2R5E, CLDN4, ANXA8L1, LY6G6C, ZNF34, KCNV2, KCNJ14, ZNF208, ADH7, STX3, LRRC8B, VWF, KNL1, NR4A2, H2AC7, MSTN, CCRL2, PEA15, PDE10A, CDH12, IFNW1, STBD1,
RAB4B, KPLCE, MXI1, IL1R1, OCLN, CD24, LOC100996750, CYP17A1, ADAM8, DNAI4, DNAJC28, BCOR, ZNF81, SCGB2A2, EDN3, SYNJ1, NPHP1, CREM, TMBIM1, MYH9, ATXN3, MTERF4, ANKRD1, OR2F2, TRPC7,
GAK, TM4SF1, AIFM2, S100G, GK2, ZNF165, CDC16, ROBO3, GCG, KCNK3, IFNA8, VPS35L, LGALS13, GMPR, ERN1, FOXD3, HRH4, TNFRSF11A, FGF23, RFPL1, CTAGE1, GABRP, FMNL3, JHY, ALDH3B2,
TP53I3, B3GALT4, MGAM2, SYT5, BCAN, BLZF1, GPR87, IL1RN, INSRR, RHBDL1, SCRT1, HTR1F, MMP3, ANKRD12, S1PR5, KRTAP2-3, ZNF749, TAS2R16, VCL, SHROOM2, EDN1, TUT4, ABCA12, ECM1, TESK1,
SUPV3L1, HPSE, MBOAT7, GPR173, DAGLA, LILRA5, E4F1, ZNF362, TMEM156, ADM, CRYBA2, CIAO2B, IL1RAPL1, GSC2, PRKAG2, CYP11B1, ACOXL, CYLC1, SERPINB3, TRAF5, MMP8, ANGPTL4, VNN1, PTPRE, NR5A1,
NPY2R, PLAU, KRT14, DAZL, BECN1, PEX7, RAP1GAP2, PCDHGA9, ADAM2, ZNF157, LZTR1, BUD31, TRPA1, RAPGEF4, ZSCAN9, HHLA2, MEF2B, ZNF234, CIB1, KLF4, MTRF1L, CDC42EP1, SPG11, HAPLN2, PMAIP1,
BTG1, UNC13A, MAFF, CD37, TAGLN3, SSX1, CDY1, CLPS, MYO1D, MCF2L2, RAP1GAP, CRCT1, OMP, ARHGAP22, KCTD13, KIF21B, LOC100652777, ELOVL1, H2AP, XIAP, EMP1, VPS8, MROH9, STEAP1B, ADIRF,
GNAT2, PAFAH2, PTPN21, KRT81, KDM6A, PHF20L1, PLEKHM1, CCDC144A, ACTL7A, MADD, FKRP, PSG11, TMEM40, TNFAIP6, STAT4, KLF9, SLC25A28, GUCA2B, PLEKHG3, RTL8A, TMEM158, KRT12, ELMO3, NPBWR2, MCCC1,
SPATA6L, PPARD, SPINT1, MICALL1, CCL7, S100A14, MAGIX, KCNH6, ACVR2A, OR2J2, GREM1, MAN2C1, ANKRD6, PPARGC1B, IFT56, GAN, IL15, OR3A1, NXF3, DNAJC6, ZNF585B, GRIK3, NSUN7, PCDH11X, TGFA,
GPR75, DIRAS2, IFNA1, NR4A3, FRY, CYSLTR1, GNRHR, BPGM, SLC25A30, AMIGO2, GTF2E2, CFAP68, ST8SIA3, MAGEC3, DOCK9, CFAP43, TRPC5, CDC42BPA, SDCBP, IL2RA, MTUS2, COX7A1, SYNGR4, GRM6, BRDT,
KCNC4, NSFL1C, FOXJ3, SST, MRPS18C, OR7A17, SYN2, TRIM36, IFNA2, CTC1, TCN2, KIF3C, TNFSF15, EPHB1, USH2A, VEGFC, RHOC, G0S2, FOSL2, PRICKLE3, HSD17B3, CNKSR3, MC2R, VPS41, SCN3B,
TSPO, GDAP1L1, NHERF2, ZNF613, KLF11, PNPLA6, CAMK1D, TAX1BP1, ATG14, TEP1, PBOV1, PPP1R13B, ATOSB, TMPRSS2, HSPB3, CEACAM8, SNAI2, MTMR7, IL36RN, THOC5, VPS33B, OVOL3, ETV3, GSG1, AMELX,
SKIL, AP3B2, PLPP2, MPP3, CHRNB4, GABRG3, MMP25, RAI14, MVP, AREG, CA5B, PDGFB, SCGB2A1, GADD45A, ZNF214, LAMB4, LONRF3, FAM204A, KMT2D, TMEM204, SEMA4A, SHB, SLC2A4, BMP2, STIMATE,
CHMP5, PRAMEF10, DUSP21, GALR1, SNAI1, ZNF343, UBQLN3, CHP2, RND3, DOCK3, VPS13B, PKD2L2, ATP8B3, H2BC4, PRSS2, IL5, SMR3A, FLCN, RGS17, LYZL6, MMAB, NTSR2, SBSPON, RAB33A, DUSP11,
EIF1B, RTN4, CYB5R2, SGSM3, FGF22, OR10C1, MTMR10, AQP8, RRAGD, MT1G, SLC6A9, DCP1A, LDHAL6B, GFRA4, DENND4A, SIRT4, IFT27, LAMTOR5, RBMXL2, ACAP2, SLC38A2, ADRA1B, GHRH, CACNA1D, SORCS3,
TSC22D3, FFAR3, RYR2, NOP10, RAB8B, PUM3, DNAL4, INTS8, NIT1, MAPKBP1, KLK10, OPN1MW3, PCSK2, CAB39L, PDE6A, BMP15, GNAI1, DENND4C, ZNF350, IL26, GDF3, FBXO28, CDA, TBR1, SSTR4,
PHF1, ZNF432, PRSS50, MYO16, MGLL, CLCN4, RALB, DHRS9, DRD3, APOBR, QTMAN, SOX18, ACTL6B, ZNF549, CHRM5, MCHR1, ANKLE2, SH2D3C, TTLL12, CHRM4, LRP1B, PF4V1, CDKN1C, LDHB, ZNF804A,
NCAN, MINDY3, OR2B6, CSF2, OTUB2, NR2E3, CFAP46, PPP1R3A, ELF3, RAB9A, CPT1B, H2BC9, RHD, TRPV2, FHIP2B, SOX30, RGSL1, HHIPL2, TSSK1B, RPA4, SLC35C1, VEZT, CDKL1, SCN11A, USH1C,
WDR26, PARVB, WDR7, EGR4, IVL, ZNF667, STXBP2, ZNF79, NAMPT, ZNF407, DNAI2, INPP4B, SPATA7, CCDC102B, IL9, FLG, SPAG1, AFAP1, MYH4, ZNG1A, CCDC121, RAB31, OVOL1, CYP7B1, CRHBP

Decreased expression (1000):
RPS4Y1, ADI1, MCM3, CCNA2, APOH, APOA2, C5, TOP2A, B4GAT1, BIRC5, HMGA2, KIF20A, MCM10, LBR, PLK1, DHFR, STMN1, ASF1B, CDC45, CDC20, DLGAP5, EZH2, CCNB2, HMMR, EPB41L2,
PROS1, TPX2, PECR, MAD2L1, KIF11, RFC3, SPC25, ASPM, KIF18B, OIP5, CENPA, CDCA3, KIF4A, GINS2, ALDH1A1, TMEM97, MRPS2, PYGL, PYCR1, TTK, FEN1, NEK2, DTL, POLA2, CD320,
RACGAP1, CCNB1, HACD3, TRIP13, CKAP2, FANCC, LMNB1, NUDT1, FDFT1, PDSS1, CDK1, AURKA, NME4, MCM5, MCM6, F7, CHCHD7, SERPINF2, SAC3D1, TRMT5, PIMREG, DCK, PBK, CDC25C, CDKN3,
PMPCA, GINS1, RFC2, KIF15, AAAS, RMI1, POLA1, ATAD2, NNT, KIF14, FBXO5, TK1, HMGB2, CFI, PCLAF, BANF1, UXT, SLC37A4, THAP11, USP1, PIPOX, KANSL1, NUSAP1, CDCA4, SERPINA7,
ERI2, ALDH7A1, DBF4, SLC27A5, LIME1, EXO1, NCAPH, PAGR1, ANP32E, KIFC1, ADH5, BRCA1, ZWINT, VRK1, PARP1, SHCBP1, FABP1, ASGR1, S100B, POLE3, HACD2, GGH, SRSF3, APOM, CENPS-CORT,
CHAF1B, RAB33B, MCM7, HJURP, SOAT2, MYBL2, SH3D19, HADH, NCAPG2, YIF1A, SFXN1, GCSH, MAGED1, PAAF1, CPB2, TECR, AKR1D1, GLO1, TF, POLR1A, SLC25A1, CENPX, ALDH9A1, PSME2, HMGCS1,
SPAG5, CEBPA, LSM4, PSMD10, GYG2, ASPSCR1, PTTG1, MPC2, H2AZ2, SERPIND1, TIMM13, SUV39H1, SSR1, SERPINA4, UNG, CENPN, MKI67, CDK2, ORC6, SPDL1, ATP5MC1, MTTP, FKBP3, KPNA2, ISOC2,
NDC80, CENPU, PCBD1, SYT2, SERPINF1, ANAPC15, SLC2A4RG, HMGN2, NUCKS1, NT5DC2, ZNF428, FTCD, CDC6, TMPO, PCYT2, SIGMAR1, BORA, LYRM4, RBBP7, DEXI, MTCH2, ALDH4A1, CDK4, MIS18A, MRPL3,
DEPDC1, SEPHS1, ANKRD49, RBM14-RBM4, DNAJC9, PRC1, MCUR1, EHHADH, KIF23, MAPKAP1, NUP85, CBR4, CAMKMT, SLC29A2, PROM1, MTHFD1, BAHCC1, IDI1, HSPD1, OCEL1, KDELR2, ERCC6L, ATP6V0E2, GAS2, RPA3,
GALK1, TKFC, MGMT, ALG8, DUT, ELP5, NCAPD3, CDCA8, MGST2, FKBP10, SNRNP25, CHAF1A, ZWILCH, H2AX, HMGB1, MAGEF1, AUNIP, SLC25A10, SLC46A3, GNG7, DHCR7, ITIH2, AHCY, CETN2, NDUFA8,
PLOD1, NUDT6, GPC3, ADH6, MRS2, LANCL1, NUP210, DHCR24, HMGCR, IARS2, BPHL, NIPSNAP1, ACAA2, YEATS4, HSD17B8, PPIC, DOLK, AKR7A2, IFITM1, ATP5MF, COQ3, AGMAT, MVD, COA4, TMEM243,
RRM2, PSMG1, SLC39A7, CENPM, FANCI, STAT3, HAT1, CPVL, UBAC1, RNASE4, KIF22, AHSG, ABHD14A, CENPE, PAH, HSPE1, PLK4, HSPB2, HPR, MRPL17, MRPL12, HPD, SCD, BCKDHB, TM9SF3,
MYCBP, FGA, GINS3, AURKB, HIRIP3, AGPAT1, NUBPL, HMGN3, ASGR2, NUDT15, ENDOG, ARL5A, NUP107, GPS1, VKORC1, UQCR10, CRLF1, HAAO, MCCC2, PSME1, C4BPA, PPP2R5D, ABCE1, MOCS2, ENTR1,
GLRX5, QPRT, PSRC1, CDC23, CHL1, PEBP1, PDIA4, PGM1, SPCS2, LSM5, DHX29, GSTA4, MRPL11, PCNA, RAD51AP1, SEC23A, KHK, CHEK2, APOA1, DCXR, DTYMK, UBE2C, RGN, GAMT, KIF18A,
MRPS7, ARB2A, CDO1, SERPINC1, RAB4A, IFITM2, SLC38A3, ANG, ACOT7, PPIH, CBX1, TEFM, TACC3, POLE2, COMMD9, CD99, ERAP2, ELOVL2, MBNL3, SHQ1, FBXO31, MRPS27, PRDX4, DAG1, APOC3,
DUSP9, ATP1B1, STIL, ZNF443, CYP27A1, NREP, MRPL23, SULT2A1, URM1, SLC22A7, RFXAP, NEIL3, CEP55, LIPC, GCHFR, COG7, LZTFL1, PDLIM1, PRR5, SUPT16H, DOLPP1, DONSON, HSD17B7, MCM4, RPS15A,
PRPF4, MLEC, TFAM, PM20D1, SMARCD2, LCAT, IGF2, FAM8A1, RBMX, ZNF318, ST20-MTHFS, SNRPA, R3HCC1, PPP6C, DDOST, DSN1, MPHOSPH9, SRP9, ALDH18A1, FOXM1, PPP1R8, HEATR3, ARL6IP1, AGXT, SMG8,
FUBP3, LSM3, LOC112694756, FZD7, MFAP4, ABCG5, NOL11, SEH1L, CHEK1, SEC13, ATP5MC3, DUX4, FKTN, COPZ1, DNMT1, SRSF1, PRCP, ACSF2, DCTPP1, CFAP20, SPOUT1, GDPD5, UCHL5, LIPT1, TRAM2,
GCDH, NPR2, SSNA1, NUP160, PNPO, HMGB3, ASRGL1, PPP1CA, RHBG, EMD, PPT2, RFC4, KIF20B, LRRC61, HNRNPA2B1, SLC2A8, FBXO9, TDP1, CKAP5, CRTAP, CEP76, HNRNPR, PRKCB, SHMT1, PARK7,
IGFBP2, SLC35A1, UFM1, SCCPDH, PGC, OGDHL, PAICS, GLUL, POLE, GOLPH3, ZNF512B, RRM1, SDHAF3, FXYD1, MOGAT2, SDHD, TEDC2, SERPINA10, IVD, SCML1, RPS6KB2, BLM, KDM1A, SLC25A40, PLEKHJ1,
TUBD1, DNA2, PHB1, ACOX2, ASB9, C3, MAP4K4, GMPPA, SLC25A13, ROBO1, PAXIP1, A1CF, ABCC6, SMARCA1, KANK2, CRYL1, SLC17A2, ITGAE, CDH2, RNF167, BARD1, PEX11B, REXO4, GTSE1, DSCC1,
ARMC6, MSH2, PRMT1, GATD3, LYZ, UGGT1, TIMM8A, PTGES3, CAPN7, SNX5, SLC26A2, TAF9B, AGPAT5, XRCC5, DPM2, NEDD8, SDF2L1, POP5, TXNDC5, LSM6, RPIA, TFDP1, CASP8AP2, NASP, CTSC,
B4GALT6, AMBP, ANP32A, FGL1, GDI2, ENOPH1, THAP12, SRPRB, ELOVL6, GNB1L, FXN, NAGA, PDIA3, MAZ, CA5A, BCL7C, CIAPIN1, DENND1C, IGFALS, ARL17B, DHTKD1, ELAVL1, CKS1B, EMC9, SLC7A6,
CACYBP, BCLAF1, NARS2, MDC1, MACROH2A2, MNS1, TIPIN, FN3KRP, NUDT3, ZMYND11, PAFAH1B3, TPMT, CD4, ALAD, PDF, BST2, COQ2, DMXL1, LGR5, SRMS, ASDURF, GEMIN2, NCAPD2, RABEPK, TTC13,
B3GAT3, BOLA1, DEK, PNPLA3, BRD3, TADA2A, DECR2, DBI, C4BPB, ASTN2, CARHSP1, ALG12, NSMCE4A, NPM1, RAD51D, SESN1, HGFAC, PLEKHB1, KCTD7, TMX1, SCARA3, PALB2, NELFCD, LY86, HNMT,
TOMM6, G6PC3, MRPS14, PGAM4, CCNG1, TRIAP1, CSE1L, AASS, CLN6, RIDA, SYNCRIP, ANAPC1, TMEM177, VWA1, UQCRC2, REV3L, NDUFC1, RBBP4, CBX3, PURA, CYP4F12, BTN3A2, TUBB4B, HNRNPA0, OARD1,
MRPL19, RPL26L1, COA3, ACSM5, TUBG1, PARPBP, MYL6B, MRPL48, MAT1A, MAP4K1, HSDL2, ANKRD17, ATP5PF, TGIF2, ACSL3, FMR1, PLCG1, TMEM14A, SERBP1, ALDH5A1, SNX24, EI24, DARS2, CALCA, ANP32B,
SQLE, C8A, PDE3B, ABCD3, TUBA1B, VAV3, TRIM32, ALG6, TMEM14B, POLR2D, HIBCH, FIRRM, SRSF7, CNNM3, GMDS, PRDX5, EPHX2, ARMC1, ERI3, UROS, SLC27A2, PRPSAP1, SNX17, PSMG2, TMED9,
MPHOSPH10, RPL35, PRUNE1, RWDD3, LSM7, NDUFB7, MRM2, IMPDH1, GGCT, CKS2, RPS6KA3, EFEMP2, THUMPD1, ITIH3, CCL16, AASDHPPT, LAP3, MRPS18B, GALNT2, PDHB, PCF11, LSM2, RAD51C, FAM168A, OGFOD3,
MDH1, TTF2, MCRS1, STX17, ARID3A, SLCO2B1, DERA, SORD, PSMC2, NID2, LGALS3BP, SPTSSA, MBL2, SERPINA6, ACACA, METTL8, HSPA14, ANGPTL8, SEPTIN6, HLF, ICAM3, SAA4, POMK, LRP5, ATP5F1D,
PDIA6, LMAN2L, DDC, MS4A6A, SCML2, LIN7C, GLT8D1, ETV4, PDZK1, CBX5, CAPZB, TTC38, GLDC, GEMIN6, MXD4, DCAF16, AFG3L2, OPA3, HAUS7, NFS1, SPPL2A, SIRPG, CYP2W1, SORL1, MIS12,
FAM110A, CALB1, POLR2M, MRFAP1L1, SLC2A9, ECT2, PHB2, PCM1, OSGEPL1, C1QBP, SNRPD3, RUVBL1, RETSAT, XPO1, MATR3, MRPL34, MAPK9, GANAB, CTDSP1, APOB, AK4, ABT1, CNN2, NANS, B4GALT2,
TMED2, SERPINH1, FRS2, WBP11, CPNE2, HDAC3, NAE1, S100A1, NHERF1, QDPR, ERO1A, CENPI, SLC2A2, RPS27, IMPA2, APOC2, ISOC1, ALKBH4, HELLS, ATAD5, SLC5A6, SEPTIN8, POP7, TMEM80, SLIT2,
SRSF9, SYNGR2, E2F1, C2CD5, AKT1, HNRNPA3, COASY, POLR1G, ETNK2, HPRT1, RAB1B, SNRPF, LRRC20, HNRNPC, DCP2, RPN1, XYLT2, SASH3, ACADSB, TROAP, PIERCE1, SLC35H1, RBM4B, ZMYM1, GJB1,
VPS52, PDIA5, IPO5, TMEM135, UBE2J1, CSTF3, PLA2G2A, EXOSC9, SMARCE1, IGFLR1, XPA, CPED1, AP1AR, TCOF1, MSMO1, DIXDC1, HNRNPM, LRRC59, STARD13, MYLK, ZMPSTE24, THAP7, PPM1D, FAM111A, ADISSP,
CS, CHPT1, ABAT, TM7SF2, MXD3, NAGPA, CHURC1-FNTB, GRB2, TSFM, DCAF6, POLR2L, ITGB3BP, SULT1A2, INTS3, NHP2, MPC1, MRPL46, ORM2, FGFR4, PRPF38B, SUZ12, UGT2B10, CCND1, BCAS3, PGAP2,
ARGLU1, SIVA1, CCDC106, PLAC8, COX11, RTRAF, TASP1, ZDHHC24, GTF2A2, TOMM20, HNRNPAB, CDK19, GPR20, DCAF7, NME1, LYSET, CES3, NUP133, CETN3, CFB, NUDT18, DPH2, DNPH1, CYP51A1, TRIM44,
VIL1, RBM4, DDX5, PPM1H, RNF5, POLD1, REPIN1, MMUT, SMYD5, CD2, BBS1, FUCA1, DCLRE1B, WDR82, RALY, BLMH, LDHA, ATP5F1C, CNOT7, NR2F6, EML4, MXRA8, ZNF672, PFKFB1, SNF8,
ARHGAP19, FOXRED2, TARBP2, RIOK2, NELFB, CD1C, LCMT2, PLCB3, GRID1, ALG9, SPOCK2, MAT2B, ZXDC, TUBGCP4, TPGS2, MYO5C, HDHD3, NUP37, TMEM184C, FCHSD2, PSMC6, COBL, MTMR4, GPHN, DCPS,
ALDH1B1, TARDBP, SHTN1, FASTKD3, AKAP7, RPL39, MAK16, PGRMC1, ZNF646, ECHDC1, RSAD1, FBF1, PDK2, ACOT2, ODAM, CENPF, OXLD1, OXCT1, TOP2B, KRABD4, MSL2, ECHS1, PNN, DHRS11, DCLRE1A

Gene set: CRCGN015_HEPG2_48H:B11
sulfuric acid compound with 2-methyl-1,4-benzenediamine (1:1) 33.45 um perturbation at 48 h in HEPG2 (Carcinogenome)
